# RPP25

Organism: Homo sapiens
Source: CM4AI KOLF21J CRISPRi Gene Perturbation Atlas, Harmonizome

Up-regulated genes (232):
AADACL3, ABCA8, ABCG8, ACOT1, ADAM20, ANGEL2, ANKRD30A, APOC4, APOL6, ARHGDIB, ARHGEF12, ASB12, ASB9, ASCL1, ASNS, ATE1, ATOH8, ATP13A4, AWAT2, BNC1, BRWD1, C12orf42, C1orf141, C1QTNF1, C2orf78,
C5orf52, CA5B, CAPN9, CBARP, CCNG2, CCZ1, CD177, CD27, CD34, CD3D, CD5, CD8A, CDH19, CDKN2B, CELA3B, CELF3, CFAP206, CLDN9, CLYBL, COX4I2, COX7A1, CRHBP, CRYBB2, CXCL11, CXCL2,
CXorf58, CYRIA, DDX53, DEFB107B, DEFB131B, DENND4B, DHX57, DLX3, DRD2, DVL3, DZIP1L, EBF2, EIF4B, EPHB1, FCMR, FGF16, FKRP, FN3K, FPR1, FPR2, FRG2C, GALNTL5, GATA6, GJC3, GLT1D1,
GMCL2, GMNC, GNA15, GNG13, GNRHR, GOLGA6B, GPR142, GPR153, GREP1, GRHL3, GSTT4, GYPB, H2AC1, H3C14, HBA2, HELT, HSD3B2, IBTK, IGSF1, IL11RA, IL1B, IL4, ISL2, ISM2, ITPR2,
ITPRIP, IZUMO4, KCNK10, KDM1B, KLHL1, KLHL41, KLK7, KNG1, KRT3, KRTAP5-5, LDHAL6A, LHX2, LOC107986837, LOC124903233, LOC124906892, LPAR6, LPO, LRRC15, LRRC25, LRRC32, LRRC56, LY6H, MAB21L1, MAEL, MAGI2,
MAPRE1, MBD6, MCTP1, MDFIC2, MED13L, MORC1, MOV10L1, MR1, MROH5, MS4A4E, MSGN1, MUC20, MUC22, MYH1, NACA2, NECTIN3, NPRL2, NTRK2, NUTM2A, NXPE1, NYAP2, OASL, ODAD1, OLIG2, OR10A2,
OR2AJ1, P2RX6, PCDHAC2, PCDHB12, PCDHGA12, PCDHGA7, PGR, PLCD1, PLVAP, PODN, POM121L2, PRLHR, PROC, PRSS41, PTCRA, PTGDR2, PTGS1, PVRIG, RASGRP1, REN, RGCC, RGPD3, RHOXF2B, RHPN1, RLN3,
RNF123, RORC, RPEL1, RXRG, SCIN, SCNN1G, SEL1L, SEMA3G, SERINC4, SLC16A2, SLC22A10, SLC25A12, SLC26A9, SLC2A7, SLC35G5, SLC5A11, SLC9A4, SLFN14, SP2, SPATA31C1, SPATA31G1, SPMIP6, SPON1, SRD5A2, SRXN1,
SSTR5, TAAR6, TAF9B, TAS2R50, TBC1D3B, TBX15, TBX20, TEKT1, TICAM1, TIE1, TLR1, TMED8, TMEM132D, TMEM273, TMEM40, TMIGD2, TNFRSF19, TNXB, TRPC5OS, TTC23L, UGT1A7, USP37, UTS2, VTN, WASF2,
WEE2, WNT7B, ZFHX4, ZFP36L1, ZNF322, ZNF398, ZNF415
